# Genes Up-Regulated In Expression In Striatum Of 7 Mon BACHD-deltaN17 HD Mice GSE64386

Organism: Homo sapiens
Source: Enrichr library HDSigDB Human 2021
Set type: gene signatures collected for Huntington's disease research
Resource: https://www.hdinhd.org/

Genes (868):
B2M, PPFIBP2, MS4A6E, AIDA, OLIG1, NOD1, TPMT, STAMBPL1, CBX8, IFITM1, MECP2, EN2, SMIM1, CSF1R, ZCCHC3, RMDN3, RDM1, MSRB1, RLIM, CARHSP1, TPM4, LY86, IRX5, ASPG, HAP1,
SHC1, PROX1, SIRT2, STX18, MINDY3, MAGED1, GSTO1, PRCP, GYG1, PSMC4, BEX2, PLEKHB1, HSPA8, FAM3C, CA13, KANK1, ANP32E, RCAN3, IDS, PON3, KRIT1, FMC1-LUC7L2, PPL, DDT, ABCA13,
SV2A, CD82, CCL4L2, HOXC6, ETFDH, LGALS3, ZNF780A, RANGAP1, CCT7, TXNRD1, MARCKS, IRF2, ENPP6, INSM1, QARS1, UBAP2L, CAPG, TTC3, PID1, MYL12B, NICN1, MMAB, TMEM91, NDUFC2, PPP6R3,
N4BP2, GAP43, MAN1B1, SZRD1, H2BC10, MAN2B1, OTUD7B, PRR13, NFATC1, GPM6A, TUBA1B, ARSB, KRCC1, BCAS1, GSDMD, CERS4, PHAX, ATIC, CEBPB, PDHB, ELF1, NFE2L3, IFIT2, SLC25A5, ABCA8,
MAGED2, APOC1, HNRNPCL2, RAB6C, ECHDC2, SYP, HK2, NFIB, DPH3, STAM2, TMEM130, ATF5, H2BC8, SLC11A1, MARCHF6, LYZ, POLR2M, UNC93B1, LYAR, SEC11C, RNASET2, ECI2, AFMID, F8A1, PCDHB5,
FCGR2C, CHMP2A, RHOJ, CLEC7A, PRPS1, PPP1R26, PABPC3, RTL8C, ANO10, RPS3, PAFAH1B3, TBXAS1, ATP5MC1, PRRC1, GOLM2, TMSB10, ACADM, FLOT1, STIP1, GNAI2, TMEM176B, EMP1, ZCCHC8, IMP3, GFAP,
TNFRSF13C, RPL23, VWA5A, FUBP3, EPM2AIP1, CELA1, BHLHE22, TBCB, CLIC4, DLD, TMEM68, MYO6, ZNF704, DGKA, BDH2, PCNA, PRELP, LAPTM5, TEX261, LYPLA2, CCL4, PSMB10, MAT2A, PRPF40A, NXPE4,
SLC12A5, SS18, ATP6AP2, GLB1, COX20, S100A1, ACY3, SNAP23, RPL39, FSTL5, PCDH10, LRP11, FAM185A, TRIP12, HSPA4L, NUCB1, ATP5F1A, HSPA2, CLP1, NR2F1, FBL, MYZAP, MRPL49, TAX1BP3, RIOK1,
FCGR2B, RFTN2, BCAP31, STRIP1, NDUFC2-KCTD14, DUS1L, ARL11, NUP133, FKBP11, FKBP14, TMEM126B, SAMD14, ATP6V1C1, IRF8, CRKL, CAPN5, RASSF4, SAMTOR, PTBP1, IQCJ-SCHIP1, GNAQ, ARPC1B, GCOM1, SMYD4, MACROD1,
SIRT1, RANBP1, S100B, NPC2, MAPKAPK2, GCA, GTF3C6, MTMR1, AHSA1, WT1, FBXW8, EMC1, SYN1, H2AC7, OSMR, TMCC3, PFN2, PEX14, COQ7, COX7A2, GRB14, CCL18, BEX1, CENPN, CDK14,
APOBEC1, HEXIM1, LHFPL2, IL4I1, TCERG1, VKORC1, ATP6AP1, MNS1, CD52, RB1, FLOT2, MICU2, TMED8, RAB5C, FGF1, SAT2, WIPF1, ABHD14B, ADI1, ZFP30, IK, SETD1B, INSIG2, FLCN, CXCL16,
YIF1A, EMILIN2, OSER1, GKAP1, ZFAS1, RELL1, SPHK2, CTSS, ZNF292, UBLCP1, DSP, VIM, SLC46A1, WDR6, PRMT2, SERPING1, KLHL6, MORF4L1, TAGAP, CIRSR, VAMP7, HSP90AA4P, HERC4, SH3YL1, ETFA,
TCEAL3, CTSH, HINT1, POLR3K, KIF1B, SPRR3, PCYT1B, SKAP2, CORO1A, AGTRAP, FNTA, SLC66A3, MATN4, ZNF780B, DPY30, STMN2, TMEM9B, SLITRK6, CD74, CST7, PABPC1, POGLUT1, MAGI1, CARNMT1, LAMP2,
RDH12, TMEM43, NAP1L5, ADK, TPRG1L, JMJD6, U2SURP, PEX11B, GPRASP1, IGSF3, ZNF367, TCP1, C4B, RPRM, COTL1, MCL1, PCBD2, UBA3, SMPD1, SOAT1, HSPD1, DBI, DLEU7, SLC45A3, EVI2A,
DNAJC15, MKLN1, CYB5R3, F8A3, RAB6D, EGLN3, BTK, H3-5, TRAPPC3, TAF9B, CCL3L3, CH25H, P2RX4, EED, SPP1, AKR1A1, RAP1BL, AKR1B10, PRKD3, HSP90AB3P, CTF1, SLAIN2, PABIR2, MAPRE1, GNAS,
BRD9, TCEANC2, LRIG3, EIF3A, VWA5B2, HLA-DQB2, ACSL5, SAMSN1, UBE2L5, UBXN2A, FCGR2A, SH3BGRL, NKX2-2, TMED3, TYROBP, RIN2, EIF2AK2, LZTS2, ITGB5, NCBP2, HDAC1, RAP1B, ISCU, CIAO2B, PAOX,
GDI1, TOE1, DHX57, VDAC3, CCDC88A, GUSB, ERCC3, COLGALT2, OR11G2, BROX, TREM2, HPS6, ATN1, CUTA, FYB1, HLA-DMB, SRP9, PTPDC1, GSPT2, CCL4L1, SEPHS1, IFITM2, WDR76, SOCS3, CTSE,
LRRN3, PSMA3, CCL15, ARMC9, C1QC, ARL5A, RGS1, DDX21, CYB5A, CYBA, TGFB1I1, NPR2, CHUK, IFT52, HADHB, DHX36, S100A11, ENSA, RGMB, P2RY6, PXDC1, EIF4EBP1, CD14, SCCPDH, NOL4,
TMEM253, RAB29, EBPL, IKZF5, H2BC5, SLC4A2, RAB6A, TRA2A, AQP4, IFI27L1, ARRDC1, NMT1, COMMD3-BMI1, SMOC1, MRPL24, HSPB6, IRF5, NOL3, NFS1, BMI1, DDR1, CYB5R1, NELFB, RNGTT, CCL23,
CD151, MRPL22, HNRNPCL4, KRR1, DENND2B, GM2A, LYZL4, C4B_2, ZMPSTE24, SCAMP2, IFI27L2, SAV1, ATAT1, ZNF878, AHI1, IRF3, MOSPD1, PLAU, ALG2, RSRC2, REV3L, MGARP, TBCA, RBMS2, TUBA1A,
TMED4, LRRC41, MS4A6A, PLD4, UBXN1, QPCT, TCF12, TSPAN6, KIAA1958, FAHD2B, IFNGR2, TMEM184C, PCF11, JAK1, TSN, ELP2, FMC1, NDN, LYSMD2, SRI, CYB5R2, BTG3, ATAD1, PHACTR4, RASGRF1,
CHKB, TCEAL5, STAT1, POU4F1, H2AC21, HSD3B7, GINM1, BCKDHB, GPRIN1, RPRD1B, TRAF6, KLC1, HIBADH, ADAM9, RNF113A, TMX4, NXT2, PLCG2, MATR3, ERCC8, KLC4, H2AC4, SLC14A1, ACOT1, AHSA2P,
IRF9, MED1, LURAP1L, XPA, HEXB, RNASEK, RTL8A, BNIP2, NAP1L3, HOXC11, VAV1, SH3GLB1, TEX9, RNPEP, ADPRH, GNG11, PRDX4, SNX10, MRPL48, HPRT1, PRKAR1B, VBP1, FIP1L1, HSP90AA1, NUDT19,
TXNDC12, SMAD1, RBM4, F8A2, NFYA, ELMO1, DHRS7, PRPF3, PLPPR2, FGR, SEC13, PHLDB1, TMSB4X, LGALS3BP, PROS1, PCDHB15, CSNK1D, PBXIP1, ARMCX5, ITGB4, NKX6-1, ZFAND6, TJP2, PCOLCE2, DSTN,
ANTKMT, ROMO1, CNTNAP2, MAN2B2, HEXA, BLCAP, N4BP2L1, PSD2, GNS, SMARCA1, RBM43, NCBP2L, FAF1, CTSZ, IRGM, MAX, HNRNPC, DYRK1B, GPX8, H2BC6, PDIA3, CDKN1C, ZFP37, C4A, H2BC4,
FCHSD1, EFCAB14, SUMO2, MYD88, SEC61G, TSEN15, ENTPD5, RDH14, TRAM1, ANXA5, KCTD10, PSME1, ACTR10, COX7A2P2, PTPRA, VPS36, ADNP, H2BC21, SAT1, MINDY1, PCED1A, UCHL5, PTGS1, DPH3P1, TLR2,
SNRNP25, CCL3L1, KAZALD1, ZNHIT2, SNX16, CLN3, ACD, ANXA2, TP53INP1, VEZF1, CASP1, CENPL, NT5C, BRCC3, CCS, GPR85, CSF1, TRIM3, ARHGAP25, INHBB, PARVA, DLX2, GPR84, MRO, HMGN5,
EPC1, DCX, AIP, MOGAT2, TERF2, SARAF, PLCD4, RPL22, ACOT2, NFYC, STAT3, CBLC, SAP30, GOT1, TRUB2, NET1, MYL12A, CD1D, MSRB2, NPDC1, APOD, PMPCB, ONECUT2, GAPDH, ADD3,
THBS2, BSCL2, SLC44A1, MDH1, CUEDC2, CNIH1, COX19, HNRNPH2, SATB1, CDC5L, LAMA2, ANXA4, ZDHHC4, RBM4B, SCHIP1, TMUB1, TSPAN14, TADA2A, LGALS8, DTD1, COL16A1, CDR2, LENG1, JKAMP, ARMCX1,
PCDHB3, ZNF513, NONO, FAH, IFITM3, LIMA1, ANLN, TMEM42, HRH2, SMU1, TPM3, ALYREF, ACOT7, NOP14, SLC39A6, EOLA2, RTL8B, CFAP206, HLA-DQB1, ENPP1, TMEM150A, MARCKSL1, XRCC2, FCF1, H3-3A,
CD63, MIF4GD, HNRNPCL1, SEC61A2, UMPS, INSYN2B, PON2, H2BC7, PLPBP, SELENON, LTK, COX5A, HSP90AB1, ANXA2P2, TSPO, LY6E, AKR1B15, POLR1F, SSR4, BRINP3, RPL13A, PMS2, TIMP1, FAHD2A, GNL3L,
NUDT12, PDIK1L, RBX1, SNRPB, MMP2, MYL6B, FBXL5, GRN, KDM4C, NHLRC2, UBL5, CMC2, PCDHB2, SERINC1, CCT8, H2AC8, S100A13, TRMT2B, PMM2, PTPRR, CCL3, DIDO1, DHRS1, PPP4R3B, BMP4,
TOR3A, GOSR1, UBE2L3, EOLA1, LUC7L3, LY6H, GPR108, IFI27, CYP4F3, COPG1, SEC61B, MTERF3, COX16, PAFAH1B1, PGRMC1, VPS37D, LAPTM4B, WDR45B, CD84, NAGK, OS9, SLC5A6, GGACT, ARHGAP6, NPM3,
C1QA, TCEAL1, AGPAT3, TRPC4, DCTN2, S100A6, SLAMF9, MIGA2, CDC37L1, EEF1B2, YME1L1, CSF3R, PPP2R5C, RBM11, SYTL2, NDE1, SLC25A38, CLDND1, ZYX, MED7, DHX15, EIF3I, MYO1F, FAAH, DUSP16,
DDTL, SERPINA3, VAT1, OPRL1, ARID5B, PTPRE, PNMA3, UBE2Q1, MAPDA, ABCA7, NRN1, MPDZ, FAM50A, RBBP6, RENBP, SERPINB6, CERS2, CDH2

Study: GSE64386
